Organism: Homo sapiens
Source: CM4AI KOLF21J CRISPRi Gene Perturbation Atlas, Harmonizome

Up-regulated genes (289):
ABCA4, ABCC11, ABCC3, ABCC6, ABLIM3, ACADM, ACSBG2, ACSL6, ACVRL1, ADAM18, ADAM2, ADCY4, ADGRG3, AGBL4, ALAS2, ALDH4A1, ALKBH4, ALPG, ALX3, ANGPTL5, ANGPTL6, ANKRD2, ANXA1, APIP, AQP1,
ARHGEF12, ARL5C, ARMC12, ASTL, BRI3BP, BRINP2, BTNL8, C1orf141, C1QTNF9B, C3AR1, C8orf34, C9orf152, CARD18, CARNS1, CAVIN4, CCDC169, CD248, CD3D, CDH5, CDSN, CFAP90, CHRNA7, CLDN19, CLEC12A, CLEC6A,
CMTM5, CNOT4, CNOT6L, COQ10B, CT55, CYP2C9, DCST1, DDX27, DDX4, DEGS1, DIPK1C, DLL4, DMP1, DNASE2B, DPY19L1, DRC1, DRD3, DUXB, EDN1, EEPD1, EIF2S3B, ELFN2, ENDOU, ERAP1, ERFE,
ERICH2, ERICH6B, ERVV-2, EXD1, EYS, FAM110D, FAM221B, FAM237A, FAN1, FBXL6, FGFBP2, FKBP6, FLACC1, FLT3LG, FMO1, FOXF2, FOXG1, FZD1, GABARAPL2, GALNTL5, GATA3, GFRA4, GGN, GH2, GIPC3,
GNL3L, GOLGA6A, GPR150, GPR52, GPX2, GRAP, GSG1L2, GSTT2, H1-10, H4C12, HAVCR1, HHATL, HORMAD1, HYPK, IFTAP, IL19, IL6, ISL1, ISM2, ITGAD, ITGAM, KCND3, KCNJ9, KIF22, KIT,
KLF17, KMO, KPTN, LAX1, LBP, LCP2, LGALS9, LRRC42, LRRC8B, LY96, LYRM1, MAB21L2, MAG, MAGEA12, MAP2, MEAF6, MEFV, MEX3C, MIP, MMAA, MPIG6B, MROH8, MRPL4, MS4A13, MUC6,
MUSTN1, MYF6, MYH6, MYOG, NECTIN4, NKPD1, NKX3-1, NOTCH4, NR4A2, NXPH3, OASL, OLFM4, OR10K2, OR14A16, OR52E4, OR8D4, ORM2, OTUD7A, OXGR1, P2RY13, PABPC1L2A, PADI1, PANO1, PARP3, PCDHB11,
PCDHGA7, PCM1, PDCD2L, PDCL2, PENK, PGLYRP2, PHC2, PHOX2A, PITPNM3, PLA2G2C, PLCG2, PMEPA1, PNLDC1, PON1, POSTN, POTEC, POTEI, PPDPFL, PPP1CB, PRDM12, PRG4, PRSS37, PRSS55, PSAP, PTP4A1,
PTPRH, RAB3IL1, RABGEF1, RAD21L1, RAP1B, REEP1, REEP3, RGS19, RLN2, RNPEP, RPP30, RPS23, RRH, RSPH10B2, S100A2, S100G, SAA1, SAMD11, SAMD15, SERPINA9, SHE, SHISA3, SLC13A2, SLC22A14, SLC26A7,
SLC28A1, SLC35H1, SLC44A1, SLC52A1, SLC6A3, SLC6A4, SLC9A2, SLTM, SMIM47, SMIM5, SMYD1, SNIP1, SP140, SPATA31G1, SPATA4, SPNS2, SV2B, SYCP2, SYN1, SYNPO2L, SYT15, SYT5, TAFA3, TAS2R46, TBC1D3I,
TBL1X, TCAP, TEX53, TINAGL1, TLR7, TM4SF19, TMEM100, TMEM132D, TMEM229A, TMEM63C, TMEM72, TMSB15A, TNFSF8, TNN, TPPP3, TREX2, TRIM46, TRIM50, TRPM8, TSSK4, TTC21A, TTC31, TTC8, TTLL2, UCHL3,
ULBP3, UMOD, UPK1A, USP8, VCX3A, VPS28, VSIG10L2, YWHAB, ZAR1L, ZKSCAN8, ZNF557, ZNF705D, ZNF707, ZNF98

Silenced gene: B3GALNT2
